Gene list: Torkinib_CHP-212
Species: Homo sapiens
Database: Harmonizome dataset Tahoe Therapeutics Tahoe 100M Perturbation Atlas
Description: Torkinib perturbation in CHP-212 cell line (Tahoe Therapeutics)
Set type: drug perturbation
Association: gene-drug perturbation associations by differential expression of gene following drug perturbation
Measurement: gene expression by RNA-seq

Increased expression (100):
FMN1, VCL, ZSWIM6, HSP90AA1, PDE3A, TLE4, AKAP12, KLHL13, PTPRD, ITGA1, FAM107B, ACTG1, GLCCI1, HSPA8, TIMP3, STAT1, TPM1, SLITRK6, SLIT2, THSD4, LSAMP, MYO1E, POTEF, HSP90AB1, RPS6,
SP100, EXT1, TPM4, COL4A1, RPS12, NFKB1, RPLP0, BPTF, TPST1, RPL35A, CTSB, SPTAN1, LOC102724023, RNF213, PSD3, BCAS3, RIGI, LPP, HSPD1, FTH1, PARP14, ZC3HAV1, PLAT, PRKD1, STAT3,
PTPRE, NPAS2, HOMER1, RPS3, PDLIM5, DNMBP, JUP, IGF2BP3, BRAF, SMAD3, DST, NFE2L2, RPL19, DUSP16, RPL23, TPT1, TENM4, CXCL8, ATRNL1, RET, LRRC23, MAN1A1, RPL7, LIMA1, GPR183,
PLPP1, SIK2, MYH9, DDX17, PALLD, SLFN5, RPLP1, ATF4, CCDC57, DYNC1H1, RPS27, CPNE8, FERMT2, AAK1, DGKH, SFTPA2, MRTFA, SSH1, FNDC3A, RPL12, RGS4, EIF2AK2, PRKCA, IER3, RPL7A

Decreased expression (100):
- DDX1 (DEAD-box helicase 1)
- IGF2 (insulin like growth factor 2)
- NRG1 (neuregulin 1)
- GAPDH (glyceraldehyde-3-phosphate dehydrogenase)
- PTK2 (protein tyrosine kinase 2)
- DSCAM (DS cell adhesion molecule)
- CEMIP (cell migration inducing hyaluronidase 1)
- TOP2A (DNA topoisomerase II alpha)
- NAMPT (nicotinamide phosphoribosyltransferase)
- NUCKS1 (nuclear casein kinase and cyclin dependent kinase substrate 1)
- COL1A1 (collagen type I alpha 1 chain)
- DTNA (dystrobrevin alpha)
- HELZ (helicase with zinc finger)
- GOLGA4 (golgin A4)
- NALF1 (NALCN channel auxiliary factor 1)
- ZNF292 (zinc finger protein 292)
- ANKRD17 (ankyrin repeat domain 17)
- SRPK2 (SRSF protein kinase 2)
- LUC7L3 (LUC7 like 3 pre-mRNA splicing factor)
- KMT2C (lysine methyltransferase 2C)
- RBPJ (recombination signal binding protein for immunoglobulin kappa J region)
- WDR45B (WD repeat domain 45B)
- APP (amyloid beta precursor protein)
- TRIB2 (tribbles pseudokinase 2)
- PTMA (prothymosin alpha)
- RTN4 (reticulon 4)
- BIRC6 (baculoviral IAP repeat containing 6)
- TAF1D (TATA-box binding protein associated factor, RNA polymerase I subunit D)
- CD36 (CD36 molecule (CD36 blood group))
- NDRG1 (N-myc downstream regulated 1)
- MSI2 (musashi RNA binding protein 2)
- HIF1A (hypoxia inducible factor 1 subunit alpha)
- AHNAK (AHNAK nucleoprotein)
- DYRK1A (dual specificity tyrosine phosphorylation regulated kinase 1A)
- KCNQ5 (potassium voltage-gated channel subfamily Q member 5)
- HMGB2 (high mobility group box 2)
- MBNL2 (muscleblind like splicing regulator 2)
- USP3 (ubiquitin specific peptidase 3)
- AOPEP (aminopeptidase O (putative))
- LCORL (ligand dependent nuclear receptor corepressor like)
- ARHGEF12 (Rho guanine nucleotide exchange factor 12)
- P4HB (prolyl 4-hydroxylase subunit beta)
- EYA1 (EYA transcriptional coactivator and phosphatase 1)
- AP3B1 (adaptor related protein complex 3 subunit beta 1)
- IGF1R (insulin like growth factor 1 receptor)
- CADM1 (cell adhesion molecule 1)
- PAN3 (poly(A) specific ribonuclease subunit PAN3)
- AKT3 (AKT serine/threonine kinase 3)
- CANX (calnexin)
- UBC (ubiquitin C)
- CENPF (centromere protein F)
- USP34 (ubiquitin specific peptidase 34)
- NEK7 (NIMA related kinase 7)
- HNRNPC (heterogeneous nuclear ribonucleoprotein C)
- BRWD1 (bromodomain and WD repeat domain containing 1)
- QKI (QKI, KH domain containing RNA binding)
- AUH (AU RNA binding methylglutaconyl-CoA hydratase)
- PDIA3 (protein disulfide isomerase family A member 3)
- HNRNPU (heterogeneous nuclear ribonucleoprotein U)
- NPEPPS (aminopeptidase puromycin sensitive)
- LIMCH1 (LIM and calponin homology domains 1)
- WDR43 (WD repeat domain 43)
- DYNC2H1 (dynein cytoplasmic 2 heavy chain 1)
- CDC27 (cell division cycle 27)
- BBX (BBX high mobility group box domain containing)
- SEPTIN7 (septin 7)
- ANKHD1 (ankyrin repeat and KH domain containing 1)
- SETD5 (SET domain containing 5)
- GLG1 (golgi glycoprotein 1)
- RBMS3 (RNA binding motif single stranded interacting protein 3)
- SCN9A (sodium voltage-gated channel alpha subunit 9)
- MLLT10 (MLLT10 histone lysine methyltransferase DOT1L cofactor)
- SSBP2 (single stranded DNA binding protein 2)
- PCNX1 (pecanex 1)
- UBR5 (ubiquitin protein ligase E3 component n-recognin 5)
- MAP1B (microtubule associated protein 1B)
- FOXO3 (forkhead box O3)
- GULP1 (GULP PTB domain containing engulfment adaptor 1)
- MAML2 (mastermind like transcriptional coactivator 2)
- HDLBP (high density lipoprotein binding protein)
- UBE2E2 (ubiquitin conjugating enzyme E2 E2)
- CEP95 (centrosomal protein 95)
- IARS1 (isoleucyl-tRNA synthetase 1)
- COPA (coat protein complex I subunit alpha)
- NREP (neuronal regeneration related protein)
- GARS1 (glycyl-tRNA synthetase 1)
- BMPR2 (bone morphogenetic protein receptor type 2)
- KDM3A (lysine demethylase 3A)
- FMNL2 (formin like 2)
- UBE2K (ubiquitin conjugating enzyme E2 K)
- FOXK2 (forkhead box K2)
- OGA (O-GlcNAcase)
- USP36 (ubiquitin specific peptidase 36)
- ARID4B (AT-rich interaction domain 4B)
- XPO1 (exportin 1)
- FRMD4A (FERM domain containing 4A)
- UBA6 (ubiquitin like modifier activating enzyme 6)
- CHD9 (chromodomain helicase DNA binding protein 9)
- CENPE (centromere protein E)
- AK1 (adenylate kinase 1)
